Organism: Homo sapiens
Source: Harmonizome dataset CMAP Signatures of Differentially Expressed Genes for Small Molecules
Set type: small molecule perturbation
Association: gene-small molecule associations by differential expression of gene following small molecule perturbation
Measurement: gene expression by microarray

Increased expression (98):
GABARAPL3, RSPH14, EFNA5, IL2RA, ITGB4, TFAP2A, SLC48A1, CSN3, PPP1R2C, CYP2E1, NRCAM, ATN1, PPIL2, FZD10, HFE, TRIM3, SULT1C2, SPSB1, PQBP1, BMP7, SYCP1, CSN2, HOXB6, ART4, DPYSL4,
ALDH7A1, DAGLA, CAV2, HEMK1, PYY, EDDM3A, COL17A1, PKNOX1, EYA3, PDE4DIP, CYP2J2, TRO, USH1C, KCND3, MCF2, FOXE1, ARFGEF2, SLC19A1, PRO2964, FUT6, RAB26, DLL3, UNC93A, ARAP1, PMEPA1,
CPB1, UBR4, KAT8, SORBS2, FZD4, PTGDR2, SCIN, CHRNA4, CAPN2, ZNF407, EYA2, CREBBP, ERBB3, MYL4, LRCH4, NR1I2, MBP, GTPBP1, GPR157, TBX6, MTSS1, PRM2, CARD10, SULT2B1, PPP2CB,
NCKAP1, CPZ, SHANK2, ROBO3, CD248, PLAAT2, GVINP1, MVD, CFAP70, C1orf105, SNPH, MAP1A, AMELX, ZCCHC4, PHF24, MYH14, MPPE1, TLX3, PPP2R5A, NES, SGCD, CNPPD1, KCNJ15

Decreased expression (97):
ACOX2, ACP3, ANKRD13C-DT, ANKS1A, AOAH, ARHGEF26, ARL15, BAMBI, BANK1, BTBD8, C14orf93, C8orf44, CBLL1, CCRL2, CDKN2D, CELP, CEP295, CFP, CGREF1, DEF8, DOCK4, EDEM2, EGR2, ELOA2, EMSY,
FAABTP, FHL3, FLT4, FOXD1, FRS3, GBP2, GDAP1, GIPC1, GLCE, GPATCH2L, GSDMD, H1-3, H1-5, H2AC13, HRAS, IBSP, IFI30, IFT81, IGFBP2, IL11RA, KIAA0319L, LZTR1, MBTPS2, MTSS2, MUL1,
NDE1, NECAB3, NIPAL2, NME8, NOL10, NTSR1, OXCT2, PARP16, PECR, PER3, PIP4K2C, PRSS53, PTPN4, PTPRS, RARS1, RBL1, RGL1, RGS13, RHBDF2, RIN2, RPGRIP1L, RPP25, RPS6KA4, SAV1, SH3GLB2,
SLC15A3, SLC20A2, SLC25A23, SLC35F5, SLITRK5, SNIP1, SPATA20, STAG3L4, STAM, SULT1A2, TIAM2, TMBIM1, TMEM120B, TRDMT1, TRPS1, TUFT1, XAB2, YOD1, ZDHHC14, ZMAT3, ZNF354A, ZNF768

Gene list: profenamine-3038
